Organism: Homo sapiens
Source: Harmonizome dataset Tahoe Therapeutics Tahoe 100M Perturbation Atlas
Set type: drug perturbation
Association: gene-drug perturbation associations by differential expression of gene following drug perturbation
Measurement: gene expression by RNA-seq

Increased expression (100):
- VMP1 (vacuole membrane protein 1)
- THSD4 (thrombospondin type 1 domain containing 4)
- ASPH (aspartate beta-hydroxylase)
- NCOA3 (nuclear receptor coactivator 3)
- CATSPERB (catsper channel auxiliary subunit beta)
- FNDC3A (fibronectin type III domain containing 3A)
- CDK12 (cyclin dependent kinase 12)
- ANKRD36C (ankyrin repeat domain 36C)
- TRPS1 (transcriptional repressor GATA binding 1)
- NEDD4L (NEDD4 like E3 ubiquitin protein ligase)
- ITGA2 (integrin subunit alpha 2)
- SMYD3 (SET and MYND domain containing 3)
- CLTC (clathrin heavy chain)
- DNAH14 (dynein axonemal heavy chain 14)
- EXT1 (exostosin glycosyltransferase 1)
- PHLDB2 (pleckstrin homology like domain family B member 2)
- APP (amyloid beta precursor protein)
- AGAP1 (ArfGAP with GTPase domain, ankyrin repeat and PH domain 1)
- ITGB1 (integrin subunit beta 1)
- NTN4 (netrin 4)
- RIMS2 (regulating synaptic membrane exocytosis 2)
- TNIK (TRAF2 and NCK interacting kinase)
- TRIO (trio Rho guanine nucleotide exchange factor)
- OSMR (oncostatin M receptor)
- VAV3 (vav guanine nucleotide exchange factor 3)
- LPP (LIM domain containing preferred translocation partner in lipoma)
- FNDC3B (fibronectin type III domain containing 3B)
- RNF19A (ring finger protein 19A, RBR E3 ubiquitin protein ligase)
- STRN3 (striatin 3)
- PTPRK (protein tyrosine phosphatase receptor type K)
- MYO5B (myosin VB)
- TC2N (tandem C2 domains, nuclear)
- NCOA7 (nuclear receptor coactivator 7)
- HUWE1 (HECT, UBA and WWE domain containing E3 ubiquitin protein ligase 1)
- SRCIN1 (SRC kinase signaling inhibitor 1)
- GMDS (GDP-mannose 4,6-dehydratase)
- CEMIP (cell migration inducing hyaluronidase 1)
- ARID5B (AT-rich interaction domain 5B)
- KIAA1217 (KIAA1217)
- ASCC3 (activating signal cointegrator 1 complex subunit 3)
- DST (dystonin)
- ATP2B1 (ATPase plasma membrane Ca2+ transporting 1)
- DUSP16 (dual specificity phosphatase 16)
- MYO1D (myosin ID)
- AHR (aryl hydrocarbon receptor)
- CTNND1 (catenin delta 1)
- SETX (senataxin)
- EFNA5 (ephrin A5)
- ACSL3 (acyl-CoA synthetase long chain family member 3)
- SHROOM3 (shroom family member 3)
- SGMS1 (sphingomyelin synthase 1)
- ZFAND3 (zinc finger AN1-type containing 3)
- NRIP1 (nuclear receptor interacting protein 1)
- GLCCI1 (glucocorticoid induced 1)
- DOCK5 (dedicator of cytokinesis 5)
- ARFGEF2 (ARF guanine nucleotide exchange factor 2)
- RPS6KA3 (ribosomal protein S6 kinase A3)
- CEP250 (centrosomal protein 250)
- PLCB1 (phospholipase C beta 1)
- PSMD3 (proteasome 26S subunit, non-ATPase 3)
- UBR5 (ubiquitin protein ligase E3 component n-recognin 5)
- PRRC2B (proline rich coiled-coil 2B)
- GPCPD1 (glycerophosphocholine phosphodiesterase 1)
- MACF1 (microtubule actin crosslinking factor 1)
- PATJ (PATJ crumbs cell polarity complex component)
- TANC1 (tetratricopeptide repeat, ankyrin repeat and coiled-coil containing 1)
- ACACA (acetyl-CoA carboxylase alpha)
- TNFAIP8 (TNF alpha induced protein 8)
- TRIP12 (thyroid hormone receptor interactor 12)
- BCAS3 (BCAS3 microtubule associated cell migration factor)
- RAB22A (RAB22A, member RAS oncogene family)
- CEMIP2 (cell migration inducing hyaluronidase 2)
- PTK2 (protein tyrosine kinase 2)
- UBE2H (ubiquitin conjugating enzyme E2 H)
- ENAH (ENAH actin regulator)
- LIMCH1 (LIM and calponin homology domains 1)
- PDLIM5 (PDZ and LIM domain 5)
- WASL (WASP like actin nucleation promoting factor)
- PAWR (pro-apoptotic WT1 regulator)
- ANKRD28 (ankyrin repeat domain 28)
- VPS13B (vacuolar protein sorting 13 homolog B)
- DENND1A (DENN domain containing 1A)
- SLC38A2 (solute carrier family 38 member 2)
- KMT2C (lysine methyltransferase 2C)
- SLC7A2 (solute carrier family 7 member 2)
- SYTL2 (synaptotagmin like 2)
- ITGB6 (integrin subunit beta 6)
- KPNA4 (karyopherin subunit alpha 4)
- PRRC2C (proline rich coiled-coil 2C)
- FAM168A (family with sequence similarity 168 member A)
- FOXP1 (forkhead box P1)
- APLP2 (amyloid beta precursor like protein 2)
- CDC42BPA (CDC42 binding protein kinase alpha)
- PSME4 (proteasome activator subunit 4)
- UBC (ubiquitin C)
- TAB3 (TGF-beta activated kinase 1 (MAP3K7) binding protein 3)
- TMC5 (transmembrane channel like 5)
- SEPTIN9 (septin 9)
- MSI2 (musashi RNA binding protein 2)
- TRAPPC9 (trafficking protein particle complex subunit 9)

Decreased expression (100):
RPL23, PTMA, RPL19, NDRG1, HSP90AA1, ACSS2, IGFBP5, LASP1, RPL35A, GAPDH, RPS3, RPL37A, DSTN, ZFP36L1, HMGCS1, MUC6, SCD, RPS6, RPLP1, TMSB10, PABPC1, SLC38A1, P4HA1, ACTG1, RPL12,
HSPD1, GRB7, MLLT6, CALM1, B2M, ERBB2, KRT19, RAB6A, NUCKS1, HSP90B1, TPT1, P4HB, CCND1, FTL, SMC4, YWHAB, RPS8, EIF1, RPL8, LOC102724023, RPS19, ESYT2, NFKBIA, HILPDA, GNAS,
RPL11, RPL34, LMNA, EEF2, TPM4, POLR2A, GOLGA4, FADS2, TMEM165, SRRM2, ERO1A, SREBF2, PDIA3, TBL1XR1, IFI6, HLA-B, HSPB1, ESRP1, RPS12, PKM, GGNBP2, RPS27A, POTEF, SRP54, TMSB4X,
FDPS, DHRS3, KRT7, TPD52, VEGFA, GBE1, ADM, BCAS1, MAP1LC3B, RPL10A, RPL35, RPL31, GNPDA1, KDM5B, RPL5, RBM47, RPS24, WSB1, RPL37, TPCN1, INSIG1, IDI1, RPS29, RPL7A, TUBA1B

Set: L-Eflornithine (monohydrochloride)_BT-474
L-Eflornithine (monohydrochloride) perturbation in BT-474 cell line (Tahoe Therapeutics)
